# CPC009 A375 6H-BRD-K08463963-10.0

Organism: Homo sapiens
Source: Enrichr library LINCS L1000 Chem Pert
Set type: genes differentially expressed after treatment with a drug or compound
Resource: https://clue.io/

Up-regulated or higher (39):
ALDH3A2, ATP2A3, AURKA, BCLAF1, BEX4, BSPRY, C11orf71, CALU, CCDC59, CD44, CDC42, COCH, COPZ2, DICER1, DNAAF2, EPS8, FOXC2, GJB3, GTF2E2, HEMK1, HSP90B1, HSPH1, IGHM, ITGB3, ITIH4,
ITM2B, KIF18B, KLHL11, MELK, NOX4, NPBWR2, NR2F6, NREP, PHGDH, PRCP, PTPRF, SEC61A2, UTP14A, ZNF586

Down-regulated or lower (17):
- ADRA1A (adrenoceptor alpha 1A)
- ASB4 (ankyrin repeat and SOCS box containing 4)
- ASS1 (argininosuccinate synthase 1)
- ATP2C1 (ATPase secretory pathway Ca2+ transporting 1)
- ATP9A (ATPase phospholipid transporting 9A)
- C8orf44 (chromosome 8 putative open reading frame 44)
- CASKIN2 (CASK interacting protein 2)
- CDHR1 (cadherin related family member 1)
- CEP97 (centrosomal protein 97)
- DENR (density regulated re-initiation and release factor)
- DYNLL1 (dynein light chain LC8-type 1)
- FLT1 (fms related receptor tyrosine kinase 1)
- GRB10 (growth factor receptor bound protein 10)
- HAND2 (heart and neural crest derivatives expressed 2)
- IL16 (interleukin 16)
- PAPPA2 (pappalysin 2)
- UGDH (UDP-glucose 6-dehydrogenase)
